# Up-regulated Genes In Cerebellum Of 6 Wk ATXN2Q127 Mice E-MTAB-6293

Organism: Homo sapiens
Source: Enrichr library HDSigDB Human 2021
Set type: gene signatures collected for Huntington's disease research
Resource: https://www.hdinhd.org/

Genes (88):
ADAMTS19, ADCYAP1, ANKRD34C, ARHGAP15, ARHGAP40, ARHGDIB, ATF3, BASP1, BID, BTG2, C1QA, CASP3, CCL15, CCL23, CDH9, CHAC1, CHRM5, CLEC7A, COCH, COL16A1, COL24A1, COL6A4P1, COL6A4P2, COLEC10, CPLX4,
CPNE4, DEFB136, EFCAB6, ETNK2, EYA4, FAM240B, FCER1G, FCRL2, FGF10, GALNS, GALR1, GAP43, GBP4, GBP7, GFAP, GLRA2, H2BC13, H2BC5, HAS2, HRK, HS3ST2, IL23A, KCNS3, KRT77, LAMC2,
LHX2, LY86, MBL2, MT-ND2, MT-ND6, MXRA7, NNAT, NOL3, NPPC, NTF3, PAPPA, PIK3R6, PMF1, PMF1-BGLAP, PNMA2, POPDC3, PRND, QRFPR, RGS4, SAMD3, SFRP4, SLC44A5, STAT4, SUSD2, TCIM,
TCP11, TDRD5, TIMP1, TMEM179, TMEM254, TMEM26, TMIE, TNFRSF8, TREM2, UCHL1, XKRX, XRCC3, ZNF853

Study: E-MTAB-6293
